Increased/decreased protein abundance (HTB2 (YBL002W)) in BY4741
Saccharomyces cerevisiae, BioGRID ORCS

Authors screened for genes whose perturbation by a cytosine base editor resulted in modified abundance of a GFP tagged reporter protein (HTB2 (YBL002W))|Authors used FACS to isolate cell populations which very high or very low GFP.|Genes with a significant  negative logfold change show high abundance in low GFP populations compared to high GFP populations suggesting perturbation of the gene results in decreased abundance of the tagged gene.|Genes with a signigicant positive logfold change show high abundance in high GFP populations compared to low GFP populations suggesting perturbation of the hit gene results in increased abundance of the  tagged gene.

Cells: BY4741 (Saccharomyces cerevisiae)
Setup: Timecourse, 9 Hours
Phenotype: protein/peptide accumulation
Library: Yeast Editing Library (Kruglyak, 2022) (Cytosine Base Editing-Mediated Gene Perturbation, perturbation, BE3)
Format: Pool, phenotype screen
Genes scored: 4501
Analysis: Log2 Fold Change (L2FC)
Hit criterion: Score.2 (q-Value) < 0.05
Study: Schubert OT (2022), PMID 36326816

Hits (154):
- SPT10: Log2FC -2.44
- YDR341C: Log2FC -2.27
- SPT21: Log2FC -2.05
- TRM5: Log2FC -1.91
- LCB2: Log2FC -1.86
- RHO1: Log2FC -1.84
- STT4: Log2FC -1.77
- TAD3: Log2FC -1.63
- YPK1 (serine/threonine protein kinase YPK1): Log2FC -1.62
- FKS1: Log2FC -1.54
- ACS2: Log2FC -1.48
- ERG7: Log2FC -1.47
- ILS1: Log2FC -1.46
- PKC1: Log2FC -1.42
- ILV2: Log2FC -1.41
- ERG1: Log2FC -1.4
- THS1: Log2FC -1.39
- TIF5: Log2FC -1.37
- RTP1: Log2FC -1.36
- NEO1: Log2FC -1.35
- CDC50: Log2FC -1.32
- ERG20: Log2FC -1.31
- VPS52: Log2FC -1.3
- OLE1: Log2FC -1.29
- SEN15: Log2FC -1.24
- VAS1: Log2FC -1.19
- RPO31: Log2FC -1.19
- DHR2: Log2FC -1.17
- TRL1: Log2FC -1.16
- HSP60: Log2FC -1.15
- POP1 (ribonuclease P/MRP protein subunit POP1): Log2FC -1.15
- NAB3: Log2FC -1.15
- CDC1: Log2FC -1.14
- HIR3: Log2FC -1.14
- MTR4: Log2FC -1.13
- RVB1: Log2FC -1.12
- RET1: Log2FC -1.12
- PRP43: Log2FC -1.11
- LCB1: Log2FC -1.11
- MRD1: Log2FC -1.11
- BUD27: Log2FC -1.1
- ALA1: Log2FC -1.1
- BET2 (Rab geranylgeranyltransferase BET2): Log2FC -1.09
- ILV3: Log2FC -1.07
- ERG25: Log2FC -1.06
- UBX2 (Ubx2p): Log2FC -1.05
- FCP1: Log2FC -1.05
- APJ1: Log2FC -1.04
- CYR1: Log2FC -1.02
- RPC40: Log2FC -1.02
- SSY1: Log2FC -1.01
- GFA1: Log2FC -1.01
- ECM16: Log2FC -1
- PRP8: Log2FC -0.98
- SCH9: Log2FC -0.98
- MPS3: Log2FC -0.98
- PCM1: Log2FC -0.96
- ACC1: Log2FC -0.96
- FAD1: Log2FC -0.95
- IWR1 (Iwr1p): Log2FC -0.94
- ERG8: Log2FC -0.94
- NEW1: Log2FC -0.92
- TFC6: Log2FC -0.91
- ROK1: Log2FC -0.91
- TSC10: Log2FC -0.9
- TIF35: Log2FC -0.9
- CRS1: Log2FC -0.9
- RPB5: Log2FC -0.88
- TOR2: Log2FC -0.87
- RIB4: Log2FC -0.87
- FRS1: Log2FC -0.86
- ARB1: Log2FC -0.85
- MUP3: Log2FC -0.85
- CDC43: Log2FC -0.83
- CHS1: Log2FC -0.82
- MCK1: Log2FC -0.82
- HCA4: Log2FC -0.81
- BUD32 (serine/threonine protein kinase BUD32): Log2FC -0.8
- AUR1: Log2FC -0.8
- TFG2: Log2FC -0.79
- RPP1: Log2FC -0.79
- YNL040W: Log2FC -0.79
- GLN4: Log2FC -0.79
- NFS1: Log2FC -0.78
- DNF1: Log2FC -0.78
- MAS2: Log2FC -0.78
- POP7: Log2FC -0.76
- SUR1: Log2FC -0.74
- MIA40: Log2FC -0.72
- GAL2: Log2FC -0.72
- ILV5: Log2FC -0.72
- ERG12: Log2FC -0.72
- TRM112: Log2FC -0.72
- SUI2: Log2FC -0.71
- PAB1: Log2FC -0.7
- TIF34: Log2FC -0.69
- SUA5: Log2FC -0.64
- KAE1: Log2FC -0.63
- GCD14: Log2FC -0.59
- RAP1 (DNA-binding transcription factor RAP1): Log2FC -0.59
- MRPL3: Log2FC 0.35
- URA2: Log2FC 0.47
- SMY2 (Smy2p): Log2FC 0.52
- GNT1: Log2FC 0.53
- RSP5: Log2FC 0.53
- ARP2: Log2FC 0.57
- OCA1: Log2FC 0.57
- UBA1: Log2FC 0.62
- GAL7: Log2FC 0.63
- ARP5: Log2FC 0.64
- PMR1 (Ca(2+)/Mn(2+)-transporting P-type ATPase PMR1): Log2FC 0.66
- RSC2: Log2FC 0.66
- ARP7: Log2FC 0.68
- CTK2: Log2FC 0.72
- DPB2: Log2FC 0.72
- RGT2: Log2FC 0.73
- PSF2: Log2FC 0.73
- RIC1: Log2FC 0.73
- RPC17: Log2FC 0.77
- NUP192: Log2FC 0.78
- ASC1: Log2FC 0.79
- CBK1: Log2FC 0.8
- RTC1: Log2FC 0.81
- GPM1: Log2FC 0.84
- VAM6: Log2FC 0.86
- MOT1: Log2FC 0.86
- DEF1: Log2FC 0.87
- SIN3: Log2FC 0.88
- HXK2: Log2FC 0.89
- POL2: Log2FC 0.89
- SRB8: Log2FC 0.9
- NUP145: Log2FC 0.9
- TAF1: Log2FC 0.91
- CCT7: Log2FC 0.91
- MED4: Log2FC 0.91
- SPT6: Log2FC 0.93
- FAS1: Log2FC 0.96
- TAF2: Log2FC 1.03
- ADK1 (adenylate kinase ADK1): Log2FC 1.04
- SRP1: Log2FC 1.05
- IES2: Log2FC 1.05
- ROX3: Log2FC 1.11
- SAP155: Log2FC 1.13
- APL5: Log2FC 1.14
- QNS1: Log2FC 1.19
- DPB11: Log2FC 1.26
- RAD53: Log2FC 1.26
- SSN3: Log2FC 1.3
- SEH1: Log2FC 1.31
- SIT4: Log2FC 1.39
- NUT2: Log2FC 1.47
- PAT1 (deadenylation-dependent mRNA-decapping factor PAT1): Log2FC 1.58
- CDC7: Log2FC 1.79
- TPD3: Log2FC 1.84
